Organism: Homo sapiens
Source: Harmonizome dataset Tahoe Therapeutics Tahoe 100M Perturbation Atlas
Set type: drug perturbation
Association: gene-drug perturbation associations by differential expression of gene following drug perturbation
Measurement: gene expression by RNA-seq

Increased expression (100):
HSP90B1, SMAD3, HSP90AA1, ANXA2, ARHGAP21, SLC2A3, SLMAP, SQSTM1, APLP2, SET, ITGA3, AKAP12, BIRC2, RAB10, FTL, RPS12, ANXA1, RPS3, PPP6R3, CTTN, AREG, G3BP1, CAB39, EPN2, NPM1,
CAMTA1, SON, EPAS1, DNAJC5, EIF4A1, PRRC2B, TJP1, MYH9, GSN, DUSP6, H1-4, TM4SF1, ETNK1, PTPN1, KMT2C, ABCA5, ABL2, WBP11, CAPRIN2, RO60, AP2B1, UBB, CAVIN1, FBXL4, LMNA,
RRM2, RPL26, SFXN1, RIOK3, HSP90AB1, S100A10, XRN2, CXCL8, VPS72, KLF6, RPL4, ABTB2, PLAUR, DGKD, ARID4A, ARFGEF3, RPS2, B2M, ASPH, TNFRSF10B, RNASE1, SVIL, SLC4A7, UBXN7, LAMB3,
CUL4B, KDM6B, ATP1B1, AK4, PTPRF, SF3B2, ITGA2, TOP1, SPTBN1, HNRNPDL, SAFB, IDS, FLNB, CCDC186, COPA, EIF2A, TBC1D15, PPIG, ENO1, EMP1, RPL3, BRD2, CTNNB1, CLEC1B, METTL16

Decreased expression (100):
DST, GAPDH, IGF2, PLOD2, TMSB10, LDHA, ATM, DNER, ZC3HAV1, PHLDB2, TRIO, VIM, SERPINE2, IMMP2L, FNDC3B, IGFBP3, ZBTB20, ZMYND8, MAP4K4, ANKRD11, SMYD3, RAD51B, RIGI, ZNF638, SEMA3A,
HIVEP2, NCOR1, ERBIN, PKM, SEMA3C, ATG7, THSD4, APBB2, DYNLRB1, N4BP2L2, SAMD4A, ZNF609, ERO1A, NALCN, ANKHD1, PHF20, ZNF207, NDRG1, SPAG9, LOC112694756, TANC2, TAS2R14, ASH1L, FTH1, VMP1,
MTHFD1L, AFF4, FBXL17, CD55, PHF21A, NEDD4, UACA, TPM4, PICALM, IL1RAP, MAP1B, DYNC2H1, MARK3, BPTF, RPLP1, EGR1, ZBTB38, RSF1, WARS1, FMN1, AEBP2, CDKAL1, UBE2E2, NSD1, TPT1,
ERC1, IFIH1, IFIT2, KMT2E, CD44, SOD2, RNF213, SCAPER, RSRC1, MAP3K2, HMGA2, TMEM123, ABL1, LRCH3, UGCG, DSE, MAML2, VPS13C, SEMA4B, RERE, VDAC1, R3HDM1, RAI14, DPYD, HNRNPU

Gene set: Bergenin_SW 1271
Bergenin perturbation in SW 1271 cell line (Tahoe Therapeutics)
